Organism: Homo sapiens
Source: Enrichr library LINCS L1000 CRISPR KO Consensus Sigs
Set type: genes differentially expressed after knockdown, knockout, mutation or overexpression of the named gene
Resource: https://maayanlab.cloud/sigcom-lincs/#/Download

Up-regulated or higher (248):
ACSS3 DOK5 LDB2 ATP2B4 AUTS2 CPVL GSTM3 BCL2 HEPH TENM4 OLFM1 GPR183 HNRNPL THAP12 CPQ NES SNRPD1 SELENBP1 TCEA2 CCNG1 PTPRC PCDH17 NCAM1 KCTD14 CLEC7A
ASH2L RNASE6 SETBP1 AKR1B10 CASP1 GAB2 MGP SPTBN1 LGALS4 LASP1 RGS4 APOB ANPEP RIMS3 TMEM176A EPS8L3 ITGB2 PRMT2 TOX MFAP5 NQO1 HAMP ASMTL SLC46A3 COL1A2
RGL1 ERAP1 SRC AAMDC DDAH2 ACVR1B PNMA1 TIMP3 PRKDC SMARCD3 THY1 HNMT AK4 CAND2 DDR2 MAN2A1 SPRY1 BHMT2 CLIP3 GPC3 HTR3A CDC20 LST1 LAPTM5 BNC2
LMO3 STMN2 TCTN2 KCTD12 APOA1 JAG2 ADH5 CCNB1 PLPP3 NYNRIN IQGAP2 AKR1C3 RUBCNL TNFAIP8 ASCL1 COL5A1 NREP RAB25 ANP32E ENO2 MARCKS GAS1 NOVA1 NTS ZNF91
ACAT2 CDKN1B MAFB COL3A1 DPYD PCGF2 LMNB1 ABCA1 CPE SELENOP SPARC SERPINF1 C7 PCM1 AP2S1 LRP8 COLEC12 ITGA4 SMAD1 CA9 TRIM44 PTX3 TGFB3 AHSG AFP
OLFML3 NUDT11 CLCA1 CHI3L2 MDFIC SUMO3 SSBP2 PTPRN2 EMX2 CD93 GLOD4 DCHS1 AHNAK2 NUDT21 CLNS1A PNMA2 RUFY3 ALDH1A2 TMEM176B RRAGA EFNB3 CHEK2 BCL11B TMT1A NID1
LAMA4 CA12 FCGBP CD200 LYZ B3GNT2 IMPA2 SELENOW GPX3 PLEKHO2 NHERF1 ALG8 PLOD2 CHI3L1 KCNE4 EFEMP2 HMGB2 SIVA1 SMC1A PCOLCE SNX5 RGS5 ITPK1 FCGRT MTMR11
IGFBP5 DLGAP5 SAMSN1 MYBL2 LIG1 CCL20 GPER1 ZSCAN18 GLDC ENPP2 LCP2 FAM162A NDN PEG3 ZNF217 DMD SERPINA1 ACKR3 MS4A6A ITM2A LSM5 MXRA8 CD99 SLC7A1 UCHL1
TP53 CFDP1 CTSZ CARMIL1 TCTA APOA2 ABCG2 PLXDC1 UBE2V2 GATA6 ATP6V1D MATN2 NUCKS1 BEX1 PLAC8 HSPB6 OPHN1 SELL RHOH THOC7 SCD5 ALDH7A1 KDM5D CX3CR1 ID4
CFI ARMCX2 LRP1 CD300A DBN1 RGS1 CDH2 LOX FGG SCG2 PLBD1 RPS4Y1 SLIT2 FXYD6 NANOG PTP4A3 LOXL1 PTGIS SPON2 IL16 A2M SALL2 CBS

Down-regulated or lower (243):
ACSM3, ADAM8, ADIRF, ADO, AGR2, AKAP8, AKAP8L, ALCAM, ANXA1, ANXA3, AOPEP, APOD, AQP3, AREG, ARHGEF18, ARL4A, ARL8B, ARNT2, ATP6V1G1, AUP1, AVPI1, AZU1, BASP1, BIK, BIRC3,
BMP4, BRCA1, BTG1, CADM1, CALML5, CAMP, CCL18, CCP110, CD55, CD9, CDH13, CENPU, CHAC1, CHN1, CLDN1, COCH, CPA3, CRISP3, CRYM, CSGALNACT1, CST1, CST4, CST6, CWH43, CXCL1,
CXCL2, CXCL5, CXCL6, CXCL8, CYP24A1, DEGS1, DEPTOR, DGKZ, DHX32, DKK1, DLX2, DNAJB2, DNAJC12, DNAJC6, DOCK4, DUSP10, DUSP6, EAF2, ELANE, ELF5, EPB41L4B, ERI2, FABP4, FAM120A, FBXW2,
FKBP11, FOXC1, GABRP, GDE1, GGT1, GLRX2, GNAI1, GPRC5A, GREM1, HOXD1, HSPA1A, HSPA4L, HTATIP2, ID1, ID3, IFI27, IFI6, IL11, IL32, INHBA, INPP4B, IRS2, ISG15, JCHAIN, JPT2,
JUNB, KLF5, KLK3, KRT14, KRT17, KRT23, KRT5, KRT7, KRT81, LAMC2, LAMP2, LCN2, LGALS1, LIMCH1, LIMS1, LMO4, LTBR, LTF, LYPD3, MAGEB2, MAP6D1, MAP7, MBNL2, MCOLN1, METRN,
MICAL2, MLF1, MMP7, MPO, MSMB, MTF2, MYO1E, NANS, NDNF, NFATC3, NNMT, NR4A2, NTRK2, NUDT4, NVL, OAS3, OAZ3, ORC1, PDE4B, PDE4D, PDGFC, PDXDC1, PERP, PIEZO1, PIP,
PLAU, PLPP2, POLE3, PON2, PON3, PPARG, PPM1H, PRAME, PRG2, PROM1, PRPF4, PRTN3, PSMB7, PSMB8, PSMD5, PTGES, PTGS2, PTP4A1, PTPN3, QDPR, QPCT, RAB9A, RAD23B, RELB, RFTN1,
RGCC, RNASE2, RND1, RNF167, RRAGD, S100A10, S100P, SCGB1A1, SCGB2A2, SCUBE2, SDF2L1, SERHL2, SERPINI1, SGK1, SIK1, SLC12A2, SLC16A6, SLC1A1, SLC27A2, SLC31A1, SLC31A2, SLC39A8, SLC44A4, SLC5A6, SLCO3A1,
SLPI, SNAI2, SPAG1, SPOCK1, SPP1, SPTSSA, SRCAP, SRGN, STXBP2, TACSTD2, TAP1, TARP, TBC1D8, TBX3, TCEAL9, TCIM, TCN1, TFPI2, TGFBI, TIMP1, TMEM268, TMEM87A, TNFAIP2, TNFSF10, TOB1,
TPD52, TPPP3, TPSAB1, TPSB2, TRIB3, TRIM14, TTLL7, TUFT1, UBAP2, VAMP8, VTCN1, WIF1, WIPI1, WWC1, YBX3, ZDHHC11, ZNF365, ZNF804A

Gene list: LILRB3
